BA-46-RB17_0.01uM
Homo sapiens, Harmonizome dataset NIBR DRUG-seq U2OS MoA Box Gene Expression Profiles

Dose=0.01uM, GPR4 antagonist 1, GPR4 antagonist;G Protein-Coupled Receptor GPR4 Antagonists targeting GPR4, HRH3 (Novartis, 57970302)

Link: https://pubchem.ncbi.nlm.nih.gov/compound/57970302
Set type: drug perturbation
Association: gene-drug perturbation associations by differential expression of gene following drug perturbation
Measurement: gene expression by RNA-seq

Increased expression (13):
RPL28, RPS24, LGR5, ENAM, FAU, LGALS1, NDUFA11, MYL2, C19orf33, RPS18, SNRPD2, GSTP1, RPL35

Decreased expression (9):
- PPP1CA (protein phosphatase 1 catalytic subunit alpha)
- CDR2L (cerebellar degeneration related protein 2 like)
- DHRS2 (dehydrogenase/reductase 2)
- GRN (granulin precursor)
- PDIA4 (protein disulfide isomerase family A member 4)
- ABHD4 (abhydrolase domain containing 4, N-acyl phospholipase B)
- KIFC3 (kinesin family member C3)
- PPP2R1A (protein phosphatase 2 scaffold subunit Aalpha)
- HSPA9 (heat shock protein family A (Hsp70) member 9)
